# Striatum RNA M54 Module (Navajowhite2) PMID26900923

Organism: Homo sapiens
Source: Enrichr library HDSigDB Human 2021
Set type: gene signatures collected for Huntington's disease research
Resource: https://www.hdinhd.org/

Genes (78):
- SDSL (serine dehydratase like)
- ESRRA (estrogen related receptor alpha)
- FNTA (farnesyltransferase, CAAX box, subunit alpha)
- AK1 (adenylate kinase 1)
- NT5M (5',3'-nucleotidase, mitochondrial)
- ST3GAL3 (ST3 beta-galactoside alpha-2,3-sialyltransferase 3)
- REEP2 (receptor accessory protein 2)
- PEPD (peptidase D)
- HABP4 (hyaluronan binding protein 4)
- BCKDHB (branched chain keto acid dehydrogenase E1 subunit beta)
- TUBG1 (tubulin gamma 1)
- G0S2 (G0/G1 switch 2)
- SLC39A13 (solute carrier family 39 member 13)
- B3GAT3 (beta-1,3-glucuronyltransferase 3)
- BLVRA (biliverdin reductase A)
- NEU1 (neuraminidase 1)
- SPG7 (SPG7 matrix AAA peptidase subunit, paraplegin)
- PRDX5 (peroxiredoxin 5)
- LGALS1 (galectin 1)
- ASPSCR1 (ASPSCR1 tether for SLC2A4, UBX domain containing)
- SAMD10 (sterile alpha motif domain containing 10)
- KCNN1 (potassium calcium-activated channel subfamily N member 1)
- ATF4 (activating transcription factor 4)
- PI4K2A (phosphatidylinositol 4-kinase type 2 alpha)
- HCN2 (hyperpolarization activated cyclic nucleotide gated potassium and sodium channel 2)
- MARCHF11 (membrane associated ring-CH-type finger 11)
- SRXN1 (sulfiredoxin 1)
- TAF13 (TATA-box binding protein associated factor 13)
- MOB2 (MOB kinase activator 2)
- NTMT1 (N-terminal Xaa-Pro-Lys N-methyltransferase 1)
- PUS1 (pseudouridine synthase 1)
- PRKACA (protein kinase cAMP-activated catalytic subunit alpha)
- ARL2BP (ARF like GTPase 2 binding protein)
- SNX22 (sorting nexin 22)
- COX6A2 (cytochrome c oxidase subunit 6A2)
- ATG4D (autophagy related 4D cysteine peptidase)
- ZNF768 (zinc finger protein 768)
- ZNF385A (zinc finger protein 385A)
- ACYP2 (acylphosphatase 2)
- STOML2 (stomatin like 2)
- DPP3 (dipeptidyl peptidase 3)
- UCHL5 (ubiquitin C-terminal hydrolase L5)
- GLO1 (glyoxalase I)
- FAM131C (family with sequence similarity 131 member C)
- ENHO (energy homeostasis associated)
- AUH (AU RNA binding methylglutaconyl-CoA hydratase)
- SARS1 (seryl-tRNA synthetase 1)
- NDUFA10 (NADH:ubiquinone oxidoreductase subunit A10)
- SCLY (selenocysteine lyase)
- HEBP2 (heme binding protein 2)
- CLTB (clathrin light chain B)
- TMX2 (thioredoxin related transmembrane protein 2)
- DYNLL2 (dynein light chain LC8-type 2)
- ROM1 (retinal outer segment membrane protein 1)
- CSDC2 (cold shock domain containing C2)
- FAM20C (FAM20C golgi associated secretory pathway kinase)
- RNF220 (ring finger protein 220)
- PSEN2 (presenilin 2)
- MPV17L2 (MPV17 mitochondrial inner membrane protein like 2)
- SLC25A39 (solute carrier family 25 member 39)
- URM1 (ubiquitin related modifier 1)
- CCDC91 (coiled-coil domain containing 91)
- CNTFR (ciliary neurotrophic factor receptor)
- CADM4 (cell adhesion molecule 4)
- FUCA1 (alpha-L-fucosidase 1)
- MRM1 (mitochondrial rRNA methyltransferase 1)
- IRX3 (iroquois homeobox 3)
- CKMT1A (creatine kinase, mitochondrial 1A)
- RHOJ (ras homolog family member J)
- CKMT1B (creatine kinase, mitochondrial 1B)
- ACYP1 (acylphosphatase 1)
- PAQR4 (progestin and adipoQ receptor family member 4)
- FAM110D (family with sequence similarity 110 member D)
- SCN1B (sodium voltage-gated channel beta subunit 1)
- KCTD2 (potassium channel tetramerization domain containing 2)
- DNAJC15 (DnaJ heat shock protein family (Hsp40) member C15)
- GABARAPL2 (GABA type A receptor associated protein like 2)
- SLC39A7 (solute carrier family 39 member 7)

Study: PMID:26900923
